Organism: Homo sapiens
Source: Harmonizome dataset CM4AI KOLF21J CRISPRi Gene Perturbation Atlas
Set type: gene perturbation
Association: gene-gene perturbation associations by differential expression of gene A following perturbation of gene B
Measurement: gene expression by RNA-seq

Increased expression (203):
PRDM7 ZACN LRRD1 PRAM1 PCDHGB2 TEX13C PNLDC1 SDR16C5 SCNN1G ARHGAP15 PAX5 TMPRSS11F WNT9B GOLGA6B SHISA3 AGT NRGN FGFBP1 CPB1 BRINP3 FOXD1 BIRC7 B3GNT6 SPINK13 TMC2
SHISA7 PGA5 HLA-DRB5 GNG13 SPINK14 MPP4 IRX5 DBH TMEM52B R3HDML TDO2 NPIPB8 NPR3 GPR85 SMCO3 PADI4 RTP3 SPON2 MAS1 ZC3H11B TDRD6 SLC26A9 GPR52 FGD2 FGF21
CCDC116 CFHR2 WEE2 ACR NPIPB9 PTPRQ CHRD CLEC3A AKR1D1 FMO2 CBLN2 ZIC4 TNFRSF6B TCF23 PTGER2 APOA2 OTUD6A TNIP3 GPR21 TNFSF10 TLX2 CD300A C6orf58 SLC12A3 DSG3
KLRF1 FGL2 DNASE2B SLC22A25 GOLGA6C LHFPL7 GSTT4 KLK3 FLACC1 OR2B11 SPATA46 EVPLL GUCY1A1 WNT7B PCDHGA4 RSPH10B ALPG C16orf78 NIPAL4 SERINC4 WFDC9 PRSS33 SLC6A20 BCL2A1 GSDMC
FOXS1 SRD5A2 CIMIP2B CLEC18A WNT2 CIMIP4 FAIM2 EXOC1L NKX6-2 LRRC8C-DT NOTCH2NLB DEFB109B RFPL4B RGS8 WFDC6 KLF2 SDSL MAGEB17 KRT80 TOPAZ1 OR4D11 FMOD SPATA22 TBC1D26 IMPG2
CARD6 OR56B1 ASAH2 PPY GRAP2 FOXP3 C4BPA TTC36 SMYD1 GP2 CRYBB3 CES4A THTPA CLIC5 MT4 LRRC46 ARR3 PCDHGB7 PNLIPRP1 SPRY3 HAO2 ARGFX GMNC LOC112694756 ARLN
CYBRD1 VAPA ZNF708 MAD2L1 CYP46A1 SYCE2 SLC9D1 DAB1 PRKAB2 CYTH1 TMEM168 DOCK10 ZNF488 BBS9 OPA1 MAPT SMIM38 GRIN3A CXCL14 FXYD3 SCNN1B TRAF4 FAM193B ST3GAL4 AK4
GBA3 SEMA4F TTC28 ATXN10 ZFAND3 MPV17 AGPS FIGNL2 CFAP52 MSMP TBX22 CALY PARP15 ZNF750 ITPRID1 IQGAP3 PTX3 ZNF367 THAP4 ZNF846 GRM7 MAST2 ADAM17 C4orf46 GRB14
AMIGO2 TMPO USP53

Decreased expression (99):
KCNK13 NR4A2 NCCRP1 TMEM132D LRTM3 MSH3 LRRC43 SLC25A14 DNAJB7 PPP1R3A LONRF2 RNF17 IRX1 NANOS3 RHOJ CIITA ADGB DRP2 TTLL2 PHYHIPL RAD21L1 EDN3 UPK1B GTF2A1L TF
CA5A TMPPE KASH5 IQCN ANKRD42-DT KCNA3 ADAM12 VWA7 CPHXL2 HHEX F2RL2 NUCKS1 FAM133A MCTS1 SERP2 ATP5PB NUCLEOLIN REXO1 FOXM1 PF4 TTC21A GABPB1 DSTN IQSEC2 INAVA
NEU3 LRRC41 MTNR1A TRIM26 ZNF57 PABIR2 GMPPB LYST GABRB2 TSPAN16 ZNF343 SGMS2 KCND1 HECA LHX6 TDRD1 SEC16A ATP8A2 WDR41 EDC4 TIRAP H2BC11 RHOD SALL4 TMEM126A
NTAQ1 FHIP1A EOLA1 MINDY4 C1QTNF4 RCC1 LRRC45 IDUA HSD17B3 LOC124902436 GPAT3 ARSI H4C16 GPR108 SPRYD7 RPL35 NAA80 DYM ZNF311 PSMD2 AP1G1 RSPO4 UTP23 TRAF7

Gene set: ASXL1
additional sex combs like transcriptional regulator 1. This gene is similar to the Drosophila additional sex combs gene, which encodes a chromatin-binding protein required for normal determination of segment identity in the developing embryo. The protein is a member of the Polycomb group of proteins, which are necessary for the maintenance of stable repression of homeotic and other loci. The protein is thought to disrupt chromatin in localized areas, enhancing transcription of certain genes while repressing the transcription of other genes. The protein encoded by this gene functions as a ligand-dependent co-activator for retinoic acid receptor in cooperation with nuclear receptor coactivator 1. Mutations in this gene are associated with myelodysplastic syndromes and chronic myelomonocytic leukemia. Alternative splicing results in multiple transcript variants. [provided by RefSeq, Sep 2009] (NCBI Entrez Gene Database, 171023)
